Organism: Homo sapiens
Source: Enrichr library HDSigDB Human 2021
Set type: gene signatures collected for Huntington's disease research
Resource: https://www.hdinhd.org/

Genes (847):
ABCC2, ABI3BP, ACAN, ACAT2, ACE2, ACOT11, ACOT12, ACTL6B, ACVR1C, ADAMTS19, ADAMTS20, ADAMTS5, ADAP1, ADCY2, ADCY8, ADCYAP1, ADGRF5, ADGRG2, ADORA2A, ADRA2A, ADRA2C, ADRB2, AEN, AFF2, AGMO,
AK5, ALPK2, ALX4, AMBN, AMPD3, ANGPTL1, ANGPTL7, ANKRD2, ANKRD22, ANKRD45, ANKRD7, ANO3, ANO4, AOC3, APOC1, APOD, AQP3, AQP4, ARHGAP25, ARHGDIB, ARHGEF16, ARPP21, ASIC2, ASIC5, ASPDH,
ASTN1, ASXL3, ATF3, ATOH1, ATP2B2, ATP8B4, AURKC, AXDND1, B3GALT1, B3GAT2, BAMBI, BARHL2, BCHE, BGN, BHLHE40, BMP3, BMP5, BORCS8-MEF2B, BRINP2, BTLA, C1QTNF3, C1QTNF7, C4A, C4B, C4B_2,
C7, CA1, CA10, CA2, CA4, CACNA1G, CACNA1H, CACNA2D3, CACNB2, CADM2, CAMKV, CARD10, CASS4, CAVIN3, CBLN2, CBLN4, CCBE1, CCDC13, CCDC141, CCDC150, CCDC152, CCDC169-SOHLH2, CCDC178, CCDC27, CCDC60,
CCDC68, CCL25, CCL5, CCN5, CCSER1, CD1D, CD200R1, CD200R1L, CD74, CDC50B, CDH10, CDH12, CDH18, CDH20, CDH9, CDK15, CDRT4, CELA2A, CELA2B, CELF4, CENPA, CENPF, CFAP47, CFAP61, CFHR1,
CFHR2, CHGA, CHGB, CHRM2, CHRNA6, CHRNB2, CHST5, CHST6, CHST8, CKMT1A, CKMT1B, CLCN1, CLCN6, CLDN24, CLEC14A, CLEC2D, CLEC3B, CLEC4A, CLVS1, CLVS2, CNBD1, CNN1, CNTN1, CNTN5, CNTNAP5,
COL8A2, COL9A1, COLEC11, COX7B2, CPLX1, CPLX2, CPNE4, CRH, CRLF1, CSF3, CSMD1, CSMD3, CSRNP3, CT55, CTCFL, CTHRC1, CTNND2, CTRB1, CTRB2, CTTNBP2, CUX2, CXCR1, CYP26C1, CYP3A5, CYP46A1,
CYP7B1, DAB1, DACH1, DCHS2, DCLK2, DDI1, DENND1C, DEPP1, DGKB, DGKK, DHCR7, DHRS2, DISP1, DISP3, DKK4, DLGAP1, DLX5, DMTN, DNAH11, DNAH12, DNAH6, DNALI1, DNER, DOC2B, DOCK2,
DPP10, DPT, DRC11L, DSC1, DUSP2, DYSF, EDNRA, EFHD1, EFNA1, ELAVL2, ELAVL4, ELMOD1, EMID1, ENAM, ENPEP, EPB41L3, EPHA5, EPHA6, EPHA8, EPHB1, ERC2, ERMN, ERVFRD-1, ESR1, ESRRG,
ETV1, EVI2B, EVX1, EYA1, EZHIP, F5, FABP3, FADS1, FADS2, FAM209A, FAM209B, FAT3, FAT4, FCER1G, FDPS, FERD3L, FGF1, FGF12, FGF13, FGF20, FGF5, FGF9, FIGN, FILIP1, FOXA3,
FOXD2, FOXP2, FOXS1, FREM2, FRK, FRMD7, FRMPD2, FRMPD2B, FSHR, FSTL5, FUT8, FUT9, FZD10, FZD10-AS1, G0S2, GABRA1, GABRA2, GABRB2, GABRB3, GABRG1, GABRG2, GAL3ST1, GAL3ST3, GALNT13, GALNT17,
GALNT9, GATA3, GCM1, GDF10, GDF15, GDF5, GDNF, GFRA2, GJC2, GJD2, GJD4, GK2, GKN2, GLDN, GLRA1, GLRA2, GLRA3, GNAO1, GPM6A, GPR132, GPR135, GPR141, GPR152, GPR155, GPR157,
GPR158, GPR34, GPRIN3, GPSM3, GRHL3, GRIA1, GRIA2, GRIA4, GRID2, GRIK1, GRIK2, GRIN3A, GRM1, GRM7, GSC, GUCY1A1, GUCY1A2, GUCY1B1, GZMM, HAND1, HAND2, HCN1, HEATR4, HECW2, HEY2,
HEYL, HGD, HHIP, HLA-DQB1, HLA-DQB2, HMGCLL1, HMMR, HORMAD1, HOXA10, HOXA11, HOXA11-AS, HOXA9, HOXB2, HOXB3, HOXB4, HOXB5, HOXB6, HOXB7, HOXB8, HOXB9, HOXC10, HOXC11, HOXC13, HOXC4, HOXC6,
HOXC8, HOXC9, HOXD1, HOXD10, HOXD11, HOXD12, HOXD13, HPCA, HPD, HRH2, HS3ST5, HS6ST3, HSD17B13, HSD17B3, ICAM1, ICAM2, IFI27, IFI27L1, IFI27L2, IFITM1, IFITM10, IFITM3, IGFALS, IGFBP7, IL12A,
IL17C, IL18, IL7R, INPP4B, INSIG1, INSYN2A, IQCJ, IQSEC3, IRGC, IRGM, IRS4, ISG20, ISL2, ISX, ITGA2, ITGB8, ITIH5, ITPR2, JAKMIP2, KANK4, KCNA4, KCNB1, KCNB2, KCNC1, KCNC2,
KCND2, KCNE5, KCNG3, KCNH5, KCNH7, KCNIP4, KCNJ14, KCNJ9, KCNK1, KCNMA1, KCNN2, KCNQ2, KCNS2, KCNT2, KCNV1, KCTD12, KCTD4, KIAA0319, KLF14, KLHL1, KLHL13, KLHL31, KLHL34, KLRB1, KLRC1,
KLRC4, KRT19, KRTAP11-1, KRTAP7-1, KRTAP8-1, KSR2, L1CAM, L3MBTL4, LBX2, LCN9, LCP1, LDHC, LDLR, LGI3, LGR6, LGSN, LHFPL3, LHX8, LINGO1, LINGO2, LIPC, LIPG, LIPH, LIPK, LMO3,
LMX1A, LNX1, LPAR5, LRAT, LRATD1, LRFN2, LRFN5, LRRC1, LRRC7, LRRTM1, LRRTM4, LSMEM1, LXN, LYPD1, LYPD8, MAB21L1, MACROD2, MAGEA1, MAGEA10, MAGEA11, MAGEA12, MAGEA2, MAGEA2B, MAGEA3, MAGEA4,
MAGEA6, MAGEA8, MAGEA9, MAGEA9B, MAGEB6, MAGEB6B, MAGEC2, MAJIN, MAOB, MAP1B, MAP2, MARCHF11, MARCO, MAST4, MC4R, MCM10, MEF2B, MEI4, MEST, MFAP4, MFNG, MFSD2A, MGAT4A, MGAT4C, MIR1224,
MISP, MLIP, MN1, MORC1, MSR1, MSRA, MSTN, MTCL1, MUC15, MVD, MYCT1, MYH15, MYL1, MYL9, MYO18B, MYO1H, MYOCD, MYOM1, MYOT, MYRIP, N4BP3, NAALADL1, NAALADL2, NAT1, NAT2,
NAV2, NCF2, NDST3, NDST4, NEBL, NELL2, NETO1, NFATC2, NIPAL2, NKAIN1, NKX2-6, NMB, NMBR, NME8, NOL4, NOVA1, NPC1L1, NPFFR2, NPTX2, NPTXR, NPY2R, NPY6RP, NR1H3, NRG3, NSG2,
NSUN7, NTRK2, NTS, NYAP2, OLFM3, OLFML3, OMG, OPRL1, OPRM1, OR10A2, OR10A5, OR2A1, OR2A42, OR2D3, OR2K2, OR4F15, ORC1, OSBPL10, OSCAR, OSM, OSR1, OSTN, OTOGL, OTX1, P3H2,
PAH, PAPOLB, PARVG, PAX3, PBK, PCDH11X, PCDH11Y, PCDHA10, PCDHA11, PCDHA13, PCDHA6, PCDHA8, PCDHA9, PCDHAC2, PCDHGB4, PCSK1, PCSK1N, PDE3B, PDE9A, PDGFB, PDK4, PGBD5, PGF, PHYHIPL, PIK3C2G,
PITX3, PKIA, PKIB, PLA2R1, PLAC8L1, PLD6, PLEKHA6, PMCH, PMCHL1, PMCHL2, POF1B, POMC, POU4F2, PPFIA2, PPP1R14A, PPP1R1C, PPP1R36, PPP2R2B, PPP4R3C, PRDM6, PRIMA1, PROKR2, PRSS30P, PRSS55, PSAPL1,
PTGER4, PTH, PTN, PTPRZ1, PYY, PYY3, RAB27B, RAB3C, RAPGEF5, RARRES1, RARRES2, RASGRF2, RASGRP3, RASIP1, RASSF9, RBBP8, RELB, RERGL, RFX8, RGMB, RGS17, RGS6, RGS7BP, RIMS4, RIPOR2,
RNF183, ROBO2, ROBO3, ROBO4, RSPO2, RTL9, RXFP2, RXFP3, RYR2, SAMD5, SAMSN1, SATL1, SBSN, SCARA5, SCD, SCG2, SCG3, SCN1A, SCN3A, SEMA3A, SERPINE1, SERPINF2, SERPINI1, SEZ6, SEZ6L,
SFRP4, SHC3, SHD, SHISA6, SHISA9, SIGLEC1, SIGLEC24P, SIGLECL1, SIM2, SKAP1, SKIDA1, SLA, SLC14A1, SLC15A5, SLC22A3, SLC24A4, SLC26A4, SLC27A6, SLC2A9, SLC35F1, SLC35F3, SLC35F4, SLC37A1, SLC38A4, SLC4A10,
SLC5A12, SLC5A4, SLC6A12, SLC6A13, SLCO1C1, SLITRK1, SLITRK6, SMIM18, SMIM24, SMPD3, SNAP91, SNCA, SNX10, SOHLH2, SORCS3, SOX2, SP9, SPAG17, SPC25, SPHKAP, SPMIP9, SPOCK3, SREBF1, SRGAP1, SRL,
SRRM4, SSTR2, ST18, ST6GAL2, ST6GALNAC3, ST6GALNAC5, STK32B, STMN2, STMND1, STX11, SURF1, SUSD5, SVOP, SYCE2, SYCE3, SYNDIG1L, SYP, SYT1, SYT4, SYT5, TAC3, TACR3, TAFA1, TBR1, TBX5,
TCAP, TDRD9, TEC, TECRL, TEKT1, TENM1, TFB2M, TFPI2, TFRC, TGM1, THSD7A, TINAGL1, TIPE2, TM4SF1, TMC4, TMCC3, TMEM108, TMEM132B, TMEM196, TMEM269, TMEM37, TMEM71, TMEM81, TMEM87A, TMIGD3,
TMPRSS15, TMT1B, TMTC1, TNFRSF10A, TNFRSF10B, TNFRSF10C, TNFRSF10D, TNFSF13B, TNFSF9, TNNC2, TNR, TNS3, TNXA, TNXB, TOP2A, TOX3, TPTE, TPTE2, TRABD2B, TRIB1, TRIM47, TRIM55, TRIM9, TRPC6, TSHZ2,
TSPAN12, TTC29, TTLL6, TXNDC5, TXNIP, TYRP1, UCN2, ULBP1, ULBP2, ULBP3, UNC119B, UNC13C, UNC5A, UNC5C, UNC5D, UNC79, UNC80, UPB1, UPP2, USHBP1, VAV3, VNN1, VSTM2A, VTCN1, VWC2,
VWC2L, VWDE, WDR72, WNK2, XKR4, XKR7, XKR9, ZBTB7C, ZFP57, ZIC4, ZMIZ1, ZNF107, ZNF208, ZNF385B, ZNF729, ZNF804A, ZNF804B, ZNF91, ZNF99, ZP3, ZPLD1, ZSCAN10

Gene set: Genes Changed In HD Vs Control Fibroblast-Derived Neurons GSE84013
Study: GSE84013
